Gene list: Cyclosporin A_HOP62
Species: Homo sapiens
Database: Harmonizome dataset Tahoe Therapeutics Tahoe 100M Perturbation Atlas
Description: Cyclosporin A perturbation in HOP62 cell line (Tahoe Therapeutics)
Set type: drug perturbation
Association: gene-drug perturbation associations by differential expression of gene following drug perturbation
Measurement: gene expression by RNA-seq

Increased expression (100):
GAPDH, TRIO, FAM13A, VEGFA, PLEC, FNDC3B, MYH9, BHLHE40, HSP90B1, ELL2, YBX1, EEF2, TNIP1, G0S2, FLNB, ZNF292, SHB, LOC112694756, DCBLD2, MAP4K4, FLNA, CD44, PDIA3, UBA6, HUWE1,
PDIA6, HNRNPA1, PKM, PABPC1, RPL3, P4HB, SMAD3, NUP58, STC1, CDCP1, ARRDC3, HSP90AB1, FOSL1, NONO, OGA, RACK1, KHDRBS3, CANX, HELZ, RBPJ, HIVEP2, EEF1A1, KLF7, NAMPT, RNF145,
PJA2, AMPD3, RPS12, NAV2, ITPR3, HSPA8, HIF1A, SEPTIN9, SPAG9, SPTBN1, GRB10, RPL12, SMTN, MIDEAS, TAC4, MATR3, WDR45B, RAD21, IRS2, SET, HSP90AA1, WAC, JUN, RPS8, CALR,
PRRC2C, ADAM17, UBR5, RPS10, RPL7, HOOK2, SREBF2, ITGA2, HNRNPU, HMGB2, COL6A3, RAD23B, RPL23, APP, RLF, PRRC2A, PTK2, PPARD, DDIT4, PTPRM, IQGAP3, USP3, SUPT5H, MAP3K2, PSMD14

Decreased expression (100):
VIM, FN1, HMGA2, SERPINE1, SIPA1L3, CDH13, TPT1, EXT1, ASPH, RAI14, LOX, IGF2, TENM2, CCND1, EGR1, COL5A1, KCNMA1, SPARC, UACA, CALM1, GLIS3, ZBTB20, VCL, HSPA5, COL1A1,
AGAP1, MYO10, TMSB10, NAV1, CXCL8, COL6A1, NALF1, MYL12A, MT2A, CAVIN1, IL1B, DIAPH2, MCL1, FMN1, INHBA, ZMYND8, MAML3, BPTF, IGF1R, CLMP, MAP4, RPS24, HIP1, BTG1, CLIC4,
ENO2, TAS2R14, USP34, TPM4, COL6A2, MAGI2, GOLGB1, PITPNC1, RAD51B, SDK1, RABGEF1, GLG1, PCBP3, EGFR, TANC2, INTS6, TUBB6, HERC4, FRMD4A, EHBP1, MBD5, PLEKHA5, DLG1, AHNAK, UBE2E2,
TM4SF1, VDAC1, ARPC2, LIMCH1, VPS13B, GCC2, PRSS23, TMEM263, SMYD3, ARF4, DUSP6, GNB1, ITPR2, CUX1, PTMA, ZNF609, DNAAF9, SUPT3H, ANKRD12, ATXN1, JMJD1C, PDE4D, SEC31A, RRBP1, TMEM165
